Organism: Homo sapiens
Source: Enrichr library LINCS L1000 Chem Pert
Set type: genes differentially expressed after treatment with a drug or compound
Resource: https://clue.io/

Up-regulated or higher (129):
- GNB5 (G protein subunit beta 5)
- TGM1 (transglutaminase 1)
- LEPR (leptin receptor)
- PPP1CA (protein phosphatase 1 catalytic subunit alpha)
- UBR7 (ubiquitin protein ligase E3 component n-recognin 7)
- CPM (carboxypeptidase M)
- YME1L1 (YME1 like 1 ATPase)
- CLIP1 (CAP-Gly domain containing linker protein 1)
- IL16 (interleukin 16)
- APEH (acylaminoacyl-peptide hydrolase)
- PSORS1C2 (psoriasis susceptibility 1 candidate 2)
- ARHGAP28 (Rho GTPase activating protein 28)
- MEAK7 (MTOR associated protein MEAK7)
- CGGBP1 (CGG triplet repeat binding protein 1)
- CACYBP (calcyclin binding protein)
- ELP4 (elongator acetyltransferase complex subunit 4)
- PROM1 (prominin 1)
- CHAC1 (ChaC glutathione specific gamma-glutamylcyclotransferase 1)
- GNB1 (G protein subunit beta 1)
- L1CAM (L1 cell adhesion molecule)
- NR2E3 (nuclear receptor subfamily 2 group E member 3)
- DTL (denticleless E3 ubiquitin protein ligase adapter)
- ABL1 (ABL proto-oncogene 1, non-receptor tyrosine kinase)
- CHRDL1 (chordin like 1)
- ZNF329 (zinc finger protein 329)
- CA4 (carbonic anhydrase 4)
- DYNLT3 (dynein light chain Tctex-type 3)
- BATF (basic leucine zipper ATF-like transcription factor)
- CTF1 (cardiotrophin 1)
- IPPK (inositol-pentakisphosphate 2-kinase)
- PLS1 (plastin 1)
- PRAF2 (PRA1 domain family member 2)
- GMNN (geminin DNA replication inhibitor)
- ARF4 (ARF GTPase 4)
- ITFG2 (integrin alpha FG-GAP repeat containing 2)
- NRIP3 (nuclear receptor interacting protein 3)
- COX7A2 (cytochrome c oxidase subunit 7A2)
- HTR5A (5-hydroxytryptamine receptor 5A)
- FAP (fibroblast activation protein alpha)
- CAPG (capping actin protein, gelsolin like)
- CD320 (CD320 molecule)
- PNLIPRP2 (pancreatic lipase related protein 2 (gene/pseudogene))
- IGLV6-57 (immunoglobulin lambda variable 6-57)
- ANAPC5 (anaphase promoting complex subunit 5)
- TAOK1 (TAO kinase 1)
- BCAT2 (branched chain amino acid transaminase 2)
- KCNQ2 (potassium voltage-gated channel subfamily Q member 2)
- ACTL7A (actin like 7A)
- ARPC4 (actin related protein 2/3 complex subunit 4)
- CCL5 (C-C motif chemokine ligand 5)
- NAXD (NAD(P)HX dehydratase)
- CYP39A1 (cytochrome P450 family 39 subfamily A member 1)
- AMPH (amphiphysin)
- CDK4 (cyclin dependent kinase 4)
- BRD3OS (BRD3 opposite strand)
- STK39 (serine/threonine kinase 39)
- CSF2RA (colony stimulating factor 2 receptor subunit alpha)
- BTBD7 (BTB domain containing 7)
- IMPG1 (interphotoreceptor matrix proteoglycan 1)
- DDX19A (DEAD-box helicase 19A)
- FAM174B (family with sequence similarity 174 member B)
- CRYGB (crystallin gamma B)
- TFAP2A (transcription factor AP-2 alpha)
- CBFA2T2 (CBFA2/RUNX1 partner transcriptional co-repressor 2)
- CHRNA2 (cholinergic receptor nicotinic alpha 2 subunit)
- KLHL27 (kelch like family member 27)
- TCP11L1 (t-complex 11 like 1)
- NFIB (nuclear factor I B)
- ITPK1 (inositol-tetrakisphosphate 1-kinase)
- DLGAP4 (DLG associated protein 4)
- KCNMA1 (potassium calcium-activated channel subfamily M alpha 1)
- PCNA (proliferating cell nuclear antigen)
- NVL (nuclear VCP like)
- EP400 (E1A binding protein p400)
- GTF3C1 (general transcription factor IIIC subunit 1)
- IGHMBP2 (immunoglobulin mu DNA binding protein 2)
- TAPBPL (TAP binding protein like)
- AHR (aryl hydrocarbon receptor)
- CCDC22 (CCC complex scaffolding subunit CCDC22)
- PSAP (prosaposin)
- CYP2A6 (cytochrome P450 family 2 subfamily A member 6)
- VCAM1 (vascular cell adhesion molecule 1)
- TEX264 (testis expressed 264, ER-phagy receptor)
- NOTCH1 (notch receptor 1)
- NPM1 (nucleophosmin 1)
- MSH6 (mutS homolog 6)
- ATP6V0E1 (ATPase H+ transporting V0 subunit e1)
- LOX (lysyl oxidase)
- PLA2G2E (phospholipase A2 group IIE)
- ABI2 (abl interactor 2)
- DPF2 (double PHD fingers 2)
- KPNB1 (karyopherin subunit beta 1)
- DAZAP2 (DAZ associated protein 2)
- FRS2 (fibroblast growth factor receptor substrate 2)
- IGF1R (insulin like growth factor 1 receptor)
- NRTN (neurturin)
- FERMT2 (FERM domain containing kindlin 2)
- NSUN5 (NOP2/Sun RNA methyltransferase 5)
- CAMSAP2 (calmodulin regulated spectrin associated protein family member 2)
- NR0B2 (nuclear receptor subfamily 0 group B member 2)
- FSD1 (fibronectin type III and SPRY domain containing 1)
- CA12 (carbonic anhydrase 12)
- PMAIP1 (phorbol-12-myristate-13-acetate-induced protein 1)
- CRCT1 (cysteine rich C-terminal 1)
- CSF3R (colony stimulating factor 3 receptor)
- ITGB1BP1 (integrin subunit beta 1 binding protein 1)
- SCCPDH (saccharopine dehydrogenase (putative))
- CNMD (chondromodulin)
- LOC440434
- ZNF10 (zinc finger protein 10)
- ALOX5AP (arachidonate 5-lipoxygenase activating protein)
- ARHGAP12 (Rho GTPase activating protein 12)
- KBTBD11 (kelch repeat and BTB domain containing 11)
- DSG2 (desmoglein 2)
- CLASP2 (cytoplasmic linker associated protein 2)
- LMX1B (LIM homeobox transcription factor 1 beta)
- IGFALS (insulin like growth factor binding protein acid labile subunit)
- SNX11 (sorting nexin 11)
- DOCK10 (dedicator of cytokinesis 10)
- CCDC144A (coiled-coil domain containing 144A)
- PGAM1 (phosphoglycerate mutase 1)
- ENDOU (endonuclease, poly(U) specific)
- KIAA0319L (KIAA0319 like)
- ARHGDIA (Rho GDP dissociation inhibitor alpha)
- EPOR (erythropoietin receptor)
- KDM4A (lysine demethylase 4A)
- IGFBP1 (insulin like growth factor binding protein 1)
- NR0B1 (nuclear receptor subfamily 0 group B member 1)
- KRT4 (keratin 4)

Down-regulated or lower (110):
CBLB ICAM1 GRN BRD4 ASPH ANXA11 ESRRA ADAM17 CHPF2 RGS2 ABCG1 CALU GMIP GORASP2 AKT1 APBA1 CARMIL1 XBP1 EIF4ENIF1 BRD7 CENPS GJB5 CD164 NOP14-AS1 SLC5A6
ARID1A CEACAM5 CADM1 EVA1B GAPDH ATP7A AP3D1 EXT2 C11orf71 TRPM3 ELOC CHML SMAD3 ANKRA2 CCDC81 CD69 ATP2C1 RETREG2 ABCB6 CA5BP1 DHRS2 CTBS ATXN3 CYP51A1 CCNC
ATP9A HLA-DQB2 DSCR4 DKC1 CDC73 GRM5 ALDH6A1 NFIB CD55 SLC14A2 TMEM97 CCDC59 TBC1D9B EIF3M ACRV1 CILP HNRNPL PLK1 HCG4B FGF2 RNMT CLDN7 CALM1 CHMP3 POP4
GADD45B COPZ2 DEPDC5 REX1BD EIF2S2 F11R APC2 TRAPPC14 HADHA ADCY2 CCNF ARID5B HMGCS1 STIMATE TMEM109 ME2 UFM1 CDKN2D BTD CARHSP1 CDKN2A CCDC25 BLZF1 STAMBP NTRK2
CANX FLJ42627 CDK19 CLCA2 GUK1 ADSL LHCGR CHRNA3 DRAM1 ARFIP1

Set: CPC001 HA1E 24H-dichlorobenzamil-10.0
